Organism: Homo sapiens
Source: Harmonizome dataset LINCS L1000 CMAP CRISPR Knockout Consensus Signatures
Set type: gene perturbation
Association: gene-gene associations by differential expression of gene A following perturbation of gene B
Measurement: gene expression by L1000 assay

Increased expression (250):
RPS4Y1, EIF1AY, TENT5A, SLC38A1, ASS1, UCHL1, TRIB3, CHGB, CEACAM7, PPP2R5E, SUPV3L1, GAB2, PCNA, BEX1, RGS5, OLFML2A, RBPMS, NEFM, GPA33, MAN2A1, TXNDC9, CLCA4, SELENBP1, ANKRD10, GABRE,
SLC26A3, CCDC86, STX4, RTN1, KDM5D, SPRY1, TTC39A, PTGER4, MEN1, CA12, DYNLL1, ITGA7, SLC16A1, KCTD9, ACTC1, PDHX, STC1, HOXD1, AQP8, PLAGL1, WT1, CLIC5, MAN1A1, GNAS, RELB,
HACD3, ADGRL2, SEPTIN10, TGFBI, PMM2, PCP4, CHAC1, BCAT2, BNC2, LRP12, PRUNE2, CRABP2, STAM, NIT1, IDH3A, YWHAH, MYC, GAL, IL1R2, PHACTR2, SPINK5, GADD45A, AKAP8, BAG3, HSPA6,
ASNS, HMOX1, KTN1, PELO, MFAP5, ARHGAP17, CXCL11, IL6, TCTA, GLS, ADAM10, FRS2, ACKR1, MS4A12, KRT20, TNS1, ANKRD11, TSPAN7, STMN2, ITGA6, CPEB1, EXOC5, FGFR1, FAM117A, KCTD14,
SV2C, SELENOP, PIGG, ARHGAP44, HEATR1, ADGRG2, EFNA5, LGALS3BP, AGPAT5, HSPB1, SNCG, SNX7, IGSF1, THSD7A, CITED2, CYP4B1, FABP4, SLC35G2, EPB41L3, CFB, NCK1, ABHD3, BRD4, ARG2, TGFBR3,
FAR2, PDGFD, KLF7, CHRNA3, ATP10B, ALAS1, SMTN, LMAN1, CDH17, MEOX2, ZNF43, SOS1, CLCA1, RBCK1, MUC2, RIMS3, ITIH5, PPP1R14D, KLF6, RASA4, MLLT10, TH, UBE2J1, CTNND1, DCTN4,
PHB1, PMAIP1, MMP2, ELP1, TENT4A, DPP8, RHOBTB3, BSG, RNF44, DDX3Y, PRPF3, CCN3, CALCA, RUBCNL, TENM3, CLIP3, PLCB4, CD177, CSNK1G3, RHBDF1, HSPA9, TMEM158, NETO2, LGALS8, ACTB,
NEO1, SLC2A1, IL13RA2, FOSL2, CXCL10, FOXD1, TRIO, GPATCH8, IMMT, SP2, CA4, NR4A2, PIAS1, DLD, STC2, SASH1, CEACAM1, TFPI2, CD55, TNFAIP6, TGM2, PDZK1IP1, CITED1, LOC283683, YBX3,
KPNA4, DENND1B, EIF5B, AMPH, TM4SF1, ANGPTL4, TMEM135, ATF3, HLX, TRIM52, GUCA2A, EPHB2, TRAF3IP2, NAPA, PLVAP, ARFGEF2, LRRFIP1, MYO15B, SLC25A24, CHP2, SENP6, ADM, DCHS1, TCF4, MAEA,
ME3, FADS3, SEZ6L2, LOX, FRYL, EMP1, IFIT3, KLK5, SNTB1, LGALS4, AKR1B10, DERL1, KDR, ANK2, UBB, CXCR4, STIP1, FZD6, PGGHG, ITGA3, CDS2, GARS1, NIPBL, TBC1D1, KRT1

Decreased expression (250):
S100P, TACSTD2, KRT7, ANXA6, SLC1A1, SAT1, SCGB2A1, EPCAM, FXYD3, PDGFRA, BPHL, ARID4A, ENC1, BASP1, MNAT1, NQO2, MFAP3L, AMIGO2, CAMK2N1, C7, COLEC11, ALCAM, GMDS, GPX1, XIC,
CYBA, NUSAP1, ID4, WNT5A, P4HA1, PRPF4, NRGN, IFI6, IGFBP2, CTSH, RASSF2, UPK1B, BAMBI, ACTA2, HAL, HAMP, HEY1, ASRGL1, NCALD, ANXA10, CHST15, DCXR, FBP1, S100A8, LCN2,
RAB25, DSP, FST, VAMP8, MYH10, SLC2A10, SERPINB5, CST3, IFI30, CD52, SERPINA3, LYZ, SNHG32, PKIG, SLC44A4, MMP7, SPINT2, KYNU, KCNJ15, BRCA1, CSRP3, CCDC85B, IER2, SERPINB6, F5,
PAH, CPVL, CPS1, ARL6IP1, CDK14, GBA3, HLA-DRA, NEBL, BCL2A1, GAPDH, SORD, PBX1, GSTO1, CDCA4, GALNT11, SRGN, KLHL2, HS3ST1, MDK, G6PC1, F2RL1, ALDOB, PEBP1, GSTP1, MLPH,
VNN1, ATXN1, NTS, SNAI2, TRIB2, VCAN, F3, TOMM20, HSD11B1, AGR2, GRAMD1C, FPR1, AHR, KLF10, SERPINA1, KAZN, CNTN1, CST1, NUDT4, LTBP1, YTHDF1, RXRA, GSTM3, BNIP3L, SORBS2,
CRYL1, FXYD6, TRAF4, C1orf115, ANO1, CDH1, HOPX, ADD3, SLC15A2, CSTA, SLC37A4, TESC, HSDL2, CIRBP, FGFR3, MMP9, ADAM8, HSD17B8, BST2, CLEC7A, SCGB2A2, GPX4, HMGB2, ARL3, C9,
FCN1, BLTP2, HEXB, ID3, BDH2, SPCS3, UROS, TBC1D4, MANSC1, SRPX, TMT1A, ID1, SLC6A1, PLG, CFI, ERP29, PPP3CA, RER1, ATP6V1F, OSBPL8, CLU, KRT23, TSPAN8, HTRA1, HNRNPL,
SLC25A15, SCGB1D2, CRIP1, MLF1, THBS1, SLC25A13, RPS6KA1, PTGES, CBR3, BRD3, DCPS, LSM4, AQP4, GCHFR, CSF2RB, NEDD9, HCLS1, COPS7A, RPS26, CD48, SLC17A1, GNB1, ASH2L, PDIA3, AIF1,
CYBB, EVI2A, EFHD1, SDC1, FEZ1, FLOT2, HPF1, PITPNC1, MTTP, ALDH2, ALDH8A1, EPHA4, PEG3, CD300A, SELPLG, PPBP, NAAA, ALDH1A3, DKK1, PLLP, ATF5, PLEK, TSPAN1, TNC, TIMP1,
THYN1, PBLD, ODC1, MYRF, LTF, CCK, APOC2, DNAJC15, IGFBP1, KRT5, NR2F1, CCR5, GFAP, NQO1, MAP3K5, FSCN1, CLDN10, RAMP1, INTS6, ABCG1, SLC39A8, ATP2A2, PRKCZ, CYP4A11, CENPF

Gene list: RPS6KA5
ribosomal protein S6 kinase, 90kDa, polypeptide 5.  (NCBI Entrez Gene Database, 9252)
Link: https://ncbi.nlm.nih.gov/gene/9252
